Organism: Homo sapiens
Source: Harmonizome dataset LINCS L1000 CMAP Signatures of Differentially Expressed Genes for Small Molecules
Set type: small molecule perturbation
Association: gene-small molecule associations by differential expression of gene following small molecule perturbation
Measurement: gene expression by L1000 assay

Increased expression (73):
NR4A1, CHMP4A, NECTIN3, DHCR7, FOLR1, GABPB1, FOXO4, HMGCS1, BTG1, TNFRSF11B, METRN, DUSP1, RGS16, HSPA1A, HERPUD1, DHCR24, PPP1R15A, JUN, HSPA6, DNAJB1, CITED2, SLC75A1, PHLDA2, FXYD2, EFNB2,
CPE, EGR1, BGN, PRUNE2, PCK1, 1060P11.3, CCN1, TMEM243, DLK1, MAN2B1, GULP1, SYNGR3, CDH6, MSMO1, FOS, IGFBP5, DDIT3, SQLE, TM4SF1, PLAAT3, THBS2, ASNS, RRAS2, HES1, INSIG1,
CHAC1, GATA3, ATP6V1D, GUSBP3, AZGP1, NFIL3, KRT15, NSUN5P1, NFKBIA, PTPRO, S100A10, RRP8, KLHL24, HILPDA, FDFT1, GADD45B, STC2, CLDN3, ATF3, CEP15, SLC3A1, DDIT4, PCSK1

Decreased expression (71):
ABCA1 ABL1 ACSL5 ADD3 ASPH ATMIN BLTP2 BMERB1 BTBD3 CD93 CEMIP2 CERS6 CLC COL4A1 CRK DAPK1 EDNRA ENTREP1 F13A1 F3 FBLN1 FCER1A FCGBP FLRT2 FSCN1
FYN GARRE1 GNPTAB GOLGA8B GPRC5A HACD3 HPGD HSPA2 IFI44 ITPKB MAPK6 MFAP2 MT1M NACC2 NDRG2 NT5E NYNRIN PBX3 PDXK PPP2R5E PSCA RASSF2 RCN2 REV3L RRP1B
RXRA SELENOW SELL SET SLC24A3 SLC30A1 SLC39A6 SLC4A4 SORD SRC SYNCRIP SYNM TCF12 TM9SF3 TOP2A TTC3 UBE3C WBP1L ZCCHC14 ZDHHC6 ZNF106

Gene set: BRD-K28296557_Akt inhibitor IV_A673_6.0_h_10.0_um
